Organism: Homo sapiens
Source: Enrichr library Proteomics Drug Atlas 2023
Set type: proteins whose abundance changes after treatment with a compound
Resource: https://www.nature.com/articles/s41587-022-01539-0

Up-regulated or higher (147):
- SPCS1 (signal peptidase complex subunit 1)
- TP73 (tumor protein p73)
- SLC10A4 (solute carrier family 10 member 4)
- PIGW (phosphatidylinositol glycan anchor biosynthesis class W)
- IL17RB (interleukin 17 receptor B)
- PEX12 (peroxisomal biogenesis factor 12)
- KLHL29 (kelch like family member 29)
- SLC9B2 (solute carrier family 9 member B2)
- TIPE1 (TNF alpha induced protein 8 like 1)
- TEP1 (telomerase associated protein 1)
- POLQ (DNA polymerase theta)
- HNRNPU (heterogeneous nuclear ribonucleoprotein U)
- GMIP (GEM interacting protein)
- ZNF286A (zinc finger protein 286A)
- UCK2 (uridine-cytidine kinase 2)
- SLX4 (SLX4 structure-specific endonuclease subunit)
- DKK1 (dickkopf Wnt signaling pathway inhibitor 1)
- BRK1 (BRICK1 subunit of SCAR/WAVE actin nucleating complex)
- LMOD1 (leiomodin 1)
- MLLT6 (MLLT6, PHD finger containing)
- CDC34 (cell division cycle 34, ubiquitin conjugating enzyme)
- ZG16B (zymogen granule protein 16B)
- KIAA1210 (KIAA1210)
- PUM1 (pumilio RNA binding family member 1)
- HNRNPK (heterogeneous nuclear ribonucleoprotein K)
- NFE2L3 (NFE2 like bZIP transcription factor 3)
- CDC20 (cell division cycle 20)
- LARGE2 (LARGE xylosyl- and glucuronyltransferase 2)
- FAR1 (fatty acyl-CoA reductase 1)
- ADGRE2 (adhesion G protein-coupled receptor E2)
- GRB14 (growth factor receptor bound protein 14)
- SLC25A39 (solute carrier family 25 member 39)
- DUSP7 (dual specificity phosphatase 7)
- LRP5 (LDL receptor related protein 5)
- TPM2 (tropomyosin 2)
- CHURC1 (churchill domain containing 1)
- ELP5 (elongator acetyltransferase complex subunit 5)
- ZNF57 (zinc finger protein 57)
- FUBP1 (far upstream element binding protein 1)
- SLC25A44 (solute carrier family 25 member 44)
- TM7SF2 (transmembrane 7 superfamily member 2)
- CTNND2 (catenin delta 2)
- HNRNPA1 (heterogeneous nuclear ribonucleoprotein A1)
- FKBP1A (FKBP prolyl isomerase 1A)
- CDKN3 (cyclin dependent kinase inhibitor 3)
- TMEM175 (transmembrane protein 175)
- PRR36 (proline rich 36)
- ARHGAP44 (Rho GTPase activating protein 44)
- RNF4 (ring finger protein 4)
- ZGRF1 (zinc finger GRF-type containing 1)
- MDM4 (MDM4 regulator of p53)
- KCTD15 (potassium channel tetramerization domain containing 15)
- ATP6V1F (ATPase H+ transporting V1 subunit F)
- CSNK1D (casein kinase 1 delta)
- GUCD1 (guanylyl cyclase domain containing 1)
- BDP1 (BDP1 general transcription factor IIIB subunit)
- FAM171A2 (family with sequence similarity 171 member A2)
- SLC38A12 (solute carrier family 38 member 12)
- GTF3C6 (general transcription factor IIIC subunit 6)
- CA8 (carbonic anhydrase 8 (inactive))
- LYSMD2 (LysM domain containing 2)
- SYAP1 (synapse associated protein 1)
- KBTBD6 (kelch repeat and BTB domain containing 6)
- TTLL4 (tubulin tyrosine ligase like 4)
- ACE (angiotensin I converting enzyme)
- CENPH (centromere protein H)
- CCDC77 (coiled-coil domain containing 77)
- VDR (vitamin D receptor)
- ZNF566 (zinc finger protein 566)
- AGFG1 (ArfGAP with FG repeats 1)
- RNF220 (ring finger protein 220)
- RHOQ (ras homolog family member Q)
- ZNF428 (zinc finger protein 428)
- SLC35B1 (solute carrier family 35 member B1)
- ZNF92 (zinc finger protein 92)
- DDN (dendrin)
- SLC39A8 (solute carrier family 39 member 8)
- RNF166 (ring finger protein 166)
- TCOF1 (treacle ribosome biogenesis factor 1)
- ZNF597 (zinc finger protein 597)
- SAMD4A (sterile alpha motif domain containing 4A)
- PKNOX1 (PBX/knotted 1 homeobox 1)
- AMMECR1L (AMMECR1 like)
- WDR20 (WD repeat domain 20)
- NRBP2 (nuclear receptor binding protein 2)
- TBC1D31 (TBC1 domain family member 31)
- ALKBH7 (alkB homolog 7, RNA demethylase)
- ZNF536 (zinc finger protein 536)
- ARHGEF6 (Rac/Cdc42 guanine nucleotide exchange factor 6)
- ANKLE1 (ankyrin repeat and LEM domain containing 1)
- CTNNAL1 (catenin alpha like 1)
- OBSL1 (obscurin like cytoskeletal adaptor 1)
- CCNI (cyclin I)
- RCHY1 (ring finger and CHY zinc finger domain containing 1)
- FAM161A (FAM161 centrosomal protein A)
- CALU (calumenin)
- NFE2L1 (NFE2 like bZIP transcription factor 1)
- PPP2R2D (protein phosphatase 2 regulatory subunit Bdelta)
- ALKBH1 (alkB homolog 1, histone H2A dioxygenase)
- PRDM4 (PR/SET domain 4)
- ZNF668 (zinc finger protein 668)
- ALG13 (ALG13 UDP-N-acetylglucosaminyltransferase subunit)
- SET (SET nuclear proto-oncogene)
- ETV6 (ETS variant transcription factor 6)
- RNF6 (ring finger protein 6)
- MRAS (muscle RAS oncogene homolog)
- ONECUT3 (one cut homeobox 3)
- GYG1 (glycogenin 1)
- EEF2KMT (eukaryotic elongation factor 2 lysine methyltransferase)
- RNF115 (ring finger protein 115)
- RNF19A (ring finger protein 19A, RBR E3 ubiquitin protein ligase)
- DNAJC22 (DnaJ heat shock protein family (Hsp40) member C22)
- KCTD12 (potassium channel tetramerization domain containing 12)
- CD320 (CD320 molecule)
- CADPS (calcium dependent secretion activator)
- HAX1 (HCLS1 associated protein X-1)
- AAGAB (alpha and gamma adaptin binding protein)
- AXIN2 (axin 2)
- CNN3 (calponin 3)
- CCSER1 (coiled-coil serine rich protein 1)
- CCDC57 (coiled-coil domain containing 57)
- PGGHG (protein-glucosylgalactosylhydroxylysine glucosidase)
- TRAK2 (trafficking kinesin protein 2)
- FBXL14 (F-box and leucine rich repeat protein 14)
- NAF1 (nuclear assembly factor 1 ribonucleoprotein)
- MSL2 (MSL complex subunit 2)
- ZNF584 (zinc finger protein 584)
- SLC6A8 (solute carrier family 6 member 8)
- GXYLT1 (glucoside xylosyltransferase 1)
- ZNF692 (zinc finger protein 692)
- BCOR (BCL6 corepressor)
- CCNB2 (cyclin B2)
- ENPP1 (ectonucleotide pyrophosphatase/phosphodiesterase 1)
- SEMA6B (semaphorin 6B)
- HEMK1 (HemK methyltransferase 1, mitochondrial release factors N(5)-glutamine)
- PSMA8 (proteasome 20S subunit alpha 8)
- ZSCAN21 (zinc finger and SCAN domain containing 21)
- LIMCH1 (LIM and calponin homology domains 1)
- PIP (prolactin induced protein)
- ZNF729 (zinc finger protein 729)
- PTS (6-pyruvoyltetrahydropterin synthase)
- LZIC (leucine zipper and CTNNBIP1 domain containing)
- TPK1 (thiamin pyrophosphokinase 1)
- ATP5F1D (ATP synthase F1 subunit delta)
- SNAPC3 (small nuclear RNA activating complex polypeptide 3)
- CCDC170 (coiled-coil domain containing 170)
- PLEKHA2 (pleckstrin homology domain containing A2)

Down-regulated or lower (147):
RABEP2, NMNAT3, CPA4, ZNF165, SF1, MPZL2, NOP16, ABLIM3, TARBP2, TAF9B, EVA1C, ABCC3, ZNF518A, LEPROTL1, ITGA1, MYL3, PPFIBP1, VWDE, ECHDC3, NECTIN1, MEGF8, ENTPD2, RHOD, TYSND1, CDK18,
CTHRC1, SARDH, SEZ6L2, CHST7, PSMC1, CMC1, ERAP1, CCDC9B, RNF13, ACVR1B, LMTK2, TMEM64, ATG2A, ARMC7, SERF2, COL14A1, ERN1, RXRA, RGN, AKNA, TACSTD2, NUCB1, GRID1, ZNF525, PEX19,
CHRD, ABCD1, BAK1, ABHD3, NENF, PREX1, HTD2, TMOD1, ATXN3, SLC4A3, SLC38A7, FN1, CKS2, BRF2, PNPLA2, UCHL5, ARHGEF10L, MFAP3, LTBP1, SERINC5, POFUT3, CLDN3, CNNM1, GRHL1, TNFSF9,
ADIRF, CFD, MARK2, CYP27B1, RPE, IGFBP3, TMEM51, MRS2, RWDD2A, MXRA7, LETMD1, RNF146, GMEB2, NEBL, VMA12, PPP1R11, JARID2, MCFD2, PAH, SLC49A4, MAP3K12, PFKFB4, BLOC1S1, MT2A, FUT1,
GGACT, ATP5PF, MTRF1, KMT2B, SMC1B, PLEC, TTC17, SLC41A3, SEMA3B, FGFR1, ANGPTL4, FAM174A, ADPRH, MSLN, NR1D2, PXDN, POLH, ADCY10, NRBF2, NBPF20, ANKRD16, ARG2, PRMT6, FANCL, MIIP,
ITPKB, PFKFB1, GID8, NDUFAB1, ZDHHC21, RPAIN, DCLRE1C, TTN, ZFP36, FAM89A, TMEM102, CAB39L, ITM2C, RAB37, MT1X, CCDC158, ZFP36L1, SNTB1, TCEA2, NIPA1, MATR3, ARHGAP28

Gene set: Meloxicam
